# JAK1.JAK2.JAK3.TYK2 CPC006 VCAP 6H:BRD-K12502280-001-01-5:11.1

Organism: Homo sapiens
Source: KEA3, L1000FWD kinase drug targets library
Content: genes that change under drugs that target the kinase (L1000)

Genes (470):
BSG, CEBPB, VEGFA, MMP14, WARS1, TUBB4B, SFRP4, NMU, FBXO21, PNP, CHN2, PSCA, GSTO1, GAS7, MSMB, POU2AF1, ASMTL, TAGLN, STK17A, PPP1R1A, PLCG2, TMEM109, FMOD, HES1, PRSS21,
BAG2, PROM1, GAS1, TP63, ATF3, NUDT1, IGKV1-5, DUSP10, TIMM13, IFI6, NIBAN1, SLC44A4, IGFBP2, IGHA1, SESN1, ARL6IP1, COMP, IGFBP3, BASP1, PEG3, GCLM, GAD1, HEXIM1, ITGA6, LPIN1,
SPTAN1, C1QA, PDGFRL, CA12, CTDSPL2, MICAL1, EZR, H3C10, LOX, SNAI2, H3C2, C1S, SPDEF, IGSF1, JARID2, DDX17, MAP1B, CYBA, DEGS1, GADD45B, NRP1, ID4, ALDH1A2, VWF, CIRBP,
ERAP1, NSG1, RAP1GAP, TRIB1, PTP4A3, CYBRD1, PTN, DDX3Y, CXCL8, JUP, FBLN5, H2AC6, CNN3, ENO1, MAPRE2, B4GALT5, MUC16, PRNP, C1RL, GLCE, MAGEH1, NAAA, CCND1, STEAP1, UBE2E3,
PRKCD, PLPP1, SLC16A5, KDM3A, AKR1B10, H2AC14, SLC29A1, MAPT, C1R, SERPINI1, DAPK1, TBC1D31, HOXA5, DDIT4, HOPX, ABHD17A, SLC11A2, DNAJC6, LGR5, HEATR1, PRKAR2B, THY1, RGS1, SLC2A6, TRIB3,
HSPA6, NCOA3, NEDD9, ISG15, PDLIM2, SYNGR1, FBLN1, SPRY1, H2BC6, SLC35D1, COL13A1, GPD1L, SRGN, CEMIP2, SORBS3, TSKU, CDK9, HHEX, NEDD4L, COPZ2, PDGFD, SLC7A1, H2BC8, HLA-B, RXYLT1,
TBC1D5, LPAR1, BLNK, CTSL, CASP3, TIAM1, SELL, SPART, POLR2L, TSPAN8, PHLDA1, PCOLCE, SERPINA1, CLIC3, FOXO3, CYTL1, MICALL1, IARS1, NOSIP, TSPAN12, PTTG1, EFEMP1, ARMCX1, COCH, TLCD3A,
TNFAIP2, TGFB1, LGALS3BP, BTD, BATF3, RBPMS, TSEN2, BBX, MYBL1, WASHC4, ANK3, ADH5, S100P, ENPP1, RASGRP1, MAPKAPK3, JAK1, H2BC5, PSTPIP2, RGS2, MEG3, AKR1C1, MYCN, RFX5, ADIPOR2,
EYA2, RRS1, NARS1, SPINK2, AKR1C2, H2BC7, CD36, UBE2S, SLC39A8, FOLH1, NDUFS2, HLA-G, CAV2, PDZRN3, PECAM1, PHLDA2, MAGEB2, H2BC12L, KIF20A, RCN1, RRM2, PRKCA, EIF5A, TGFA, CD9,
TIE1, STC2, PLK1, IGFBP6, AKAP8L, PSMB8, PPP2R5A, SORD, TFPI2, NUP62, CD24, MAPKAPK2, HMOX1, GSDMB, KDM5D, TMEM97, CENPU, TGM2, A2M, TSPAN13, ACTA2, INSIG1, TARS1, YBX3, STXBP1,
BLMH, SLC7A11, FABP4, IFRD2, ANK2, CALM1, KHDC1L, SERPINA3, H2AZ2, TRMT5, ATP2A3, IDH2, ZFP36, CP, SOX4, CITED2, TKT, F3, H4C8, GSTZ1, CTR9, H2AC13, RGS5, JADE2, MARCHF3,
SPINT2, UGDH, CD59, TENT5C, CHST3, ALCAM, TM4SF1, KRT17, GPM6B, LAMC1, RCOR1, WIPF2, ANKRD46, ABCC4, DCTD, UGCG, INSM1, ITGBL1, GBP2, SCGB1D2, DNASE1L3, EIF1AY, GUSBP3, GNAI2, RAB31,
ITPR1, OLFM1, CDH2, G3BP1, SRC, PPA1, PLAT, SPON1, NRGN, DPYD, CYP1B1, H2AC25, YARS1, SCGB2A1, FAS, SSBP2, APOLD1, H1-2, GLIPR1, KIF2C, GUSBP11, ASL, FUCA1, DNAJC12, RYBP,
EGFL6, IPO13, DCN, PTPRD, TXNIP, AKR1C3, BHLHE41, TSPO, SCD, PUS7, KYNU, TFAP2A, SLC4A4, H2BC21, TCERG1, CBX6, RAPGEF2, VCAN, LYN, CX3CR1, AKR7A2, CAMP, BCAT1, CDKN1A, EFNB2,
ALDOC, PIP, TWIST1, NIP7, LOXL2, TRA2A, FJX1, H2AX, CHGB, H2BC10, ACP3, H2BC9, H1-10, CCN3, LOXL1, MYC, CCDC92, GREM1, SPRY2, TUBB3, WWC3, LXN, PAMR1, MXRA5, OGN,
TKTL1, H2AC8, ANXA1, APP, IL1R1, AKAP13, MAN2A1, NEU1, ALDH3A1, TPST2, APOBEC3G, NDN, HSPA1A, H2BC12, LSR, TNFAIP6, CDKN1C, CA2, PTGER2, ALDH1A1, SAT1, BRD2, IGL, CCDC86, VAMP1,
GAS2, C1QB, PDP1, TECR, AK1, COL16A1, MECOM, WFDC2, KEAP1, KLHL24, REXO2, TPM1, DUSP1, LAGE3, B3GNT2, SLC43A3, ISLR, ADGRF5, CD93, PEG10, ARMCX2, CALML5, TICAM1, UCHL1, PTX3,
PBX3, APOL3, CDC34, RHOBTB3, HPGD, LRP1, SPTLC2, OGA, USP34, NOP16, C1QBP, LIG1, ANXA11, ATF1, ACACB, TIPARP, SIRPA, PLK2, DACH1, SLC39A6, EEF1A2, CCL2, DUSP2, GBP1, LGMN,
CREB1, OSBPL8, H2BC4, NNAT, MLEC, UCK2, INPP5D, MAFF, MME, DPP4, ABCA8, CXADR, RAB14, COL8A2, CCND3, CLEC5A, REEP1, RASA1, GALC, HLA-E
